Genes Changed In Inferior Olive Of 5 Week Old ATXN1[82Q] Vs WT GSE122099
Mus musculus, Enrichr library HDSigDB Mouse 2021

Study: GSE122099
Set type: gene signatures collected for Huntington's disease research
Resource: https://www.hdinhd.org/

Genes (69):
Bmp6, Col1a2, Fbn1, Ezr, Dcn, Tgfb2, Bicc1, Fzd7, Slc5a7, Mfap4, Mrgprf, Krt18, A2m, Slc24a5, Nefh, Lum, Moxd1, Igf1, Pi16, Pcdh9, Plxnb2, Fbln1, Col6a2, Lamb1, Stra6,
Sema3b, Dio2, Sgms2, Tmem237, Flnc, Islr, Col3a1, Fmod, Nid1, Slc4a10, Gjb2, Hspg2, Ccn2, Cp, Serping1, Nbl1, Ifitm2, Stk32a, Vwf, Perp, Vim, Myo7a, Jund, Nefl, Aebp1,
Myof, Pcolce, Bgn, Ctsc, Syne2, Dsp, Slc16a2, Trpv4, Gfap, Aldh1a2, Prx, Eln, Prelp, Nid2, Susd2, Fxyd1, Baiap2l1, Mdfic, Lox
